# estrogen_human_human epithelial ovarian cancer (EOC) cells_GDS4066_ligand:64

Organism: Homo sapiens
Source: Enrichr library Ligand Perturbations from GEO
Set type: genes differentially expressed after treatment with a ligand
Resource: http://www.ncbi.nlm.nih.gov/geo/

Up-regulated or higher (325):
FHL2 TSPOAP1 ZWILCH PBK EMC6 C8orf88 PRXL2B LOC100506966 NOX4 SDR42E1 MGC16275 CRISPLD1 PKIB PWAR5 ABHD17C GCLM TLCD1 MPDZ ROBO3 INTS13 PCOLCE2 PRIM1 RPRML CCN1 SLC16A1-AS1
GULP1 CADM3-AS1 TENM2 RPL22L1 AADAC GRB14 XRCC4 ZNF367 EYA1 FZD7 TPX2 GJA1 KCNJ2 BAG2 SFR1 LOC730101 ELOVL6 WLS PRELID3A IER3 GAS2L3 SLC16A4 NDC80 SLF1 GNAI1
EPB41L4A-AS1 ATL1 ZNRF2P1 LOC100289610 ANXA6 LDLRAD4-AS1 DTL GREB1 SACS CYTL1 LOC100506935 CHST10 COL6A3 LINC00839 CTNNAL1 SNHG5 ME2 PDGFD RNF182 AXL CDR1 ENC1 GASK1A LACTB LTBP1
GBP1 GEMIN5 CYP24A1 LOC100506870 COCH FAM171A1 PRELP DEPDC1 PLSCR4 ERRFI1 CDC20 GJC1 METAP1 GABRE SCD ZNF112 SULF2 OSTM1 PGBD1 DYNC2H1 GLT8D2 STEAP1 C17orf58 SSTR1 MARCKS
CRNDE LUM FAT3 MFAP5 LIX1L C1orf198 PYGL LOC729680 TTC7B XAGE2 SDHAF3 MIR99AHG DNAI7 COL24A1 CFAP53 VWA8 IFIT1 LRRN1 ZSCAN26 PRTFDC1 NEK2 WT1-AS CALHM6 CIMIP5 ZNF781
ZNF711 NRAD1 PEG10 PPP2R2B SKA1 PCED1B IRS1 LOC100132369 FIRRE COL5A2 VGLL3 EID3 ZNHIT3 MBOAT1 PSD3 PRG2 OLFML3 MRPS17 EDIL3 STX18-AS1 FAM89A CENPE THBS1 UHRF1 LOC100506718
GGH LOC100506941 TIMP3 TRIL SLFN12 PALM2AKAP2 ZNF267 FKBP1B FSCN1 PRKY ARHGAP19 ARNT2 MUCL1 FBXL7 HMMR-AS1 AKR1C3 SEMA3A GMCL2 LOX ARHGAP42 DNAJC25 ZNF485 RSPO1 KIF18B THSD7B
GNG11 TCF4 PGR PUS7 THY1 IRX3 MXRA5 CDCA8 BORA GPN2 BLM LOC100505946 CPA5 MAK16 TMEM45A TAF4B SPESP1 AMIGO2 CPNE8 POLR2D PROCR SLC7A7 SLC7A2 PMAIP1 PHKA1
LOC101927746 CFHR1 CTSC SETMAR COXFA4L3 FGF9 DPY19L2P2 ROBO1 NEXN LOC90768 LOC150005 NHEJ1 ATP6V1E2 NCR3LG1 AS3MT LINC01116 PROM1 GLIS3 SHCBP1 LRCH2 BMP5 TRIB2 CLDN11 CASQ2 ADAMTS3
IL32 DPP10-AS1 EPOP LINC00960 TNFRSF21 LRRC8C CNKSR3 ITGB5 CLIP4 HJURP IFT74 KIF18A CDCA7L SLC43A3 CAV1 OAS1 VCAM1 ZNF195 LOXL1-AS1 RNF152 CCN2 PROS1 CENPW SGO2 DEPTOR
ZNF134 MFAP4 PRKX ZNF285 SLC6A15 RBBP8 UCHL1 SMPDL3A SLC27A6 NOB1 CCDC88A PLAC8L1 ZXDA RASGRP1 NCF2 DPY19L2 CDK6 CPVL TMEM185AP1 SNX10 KRT81 RASSF9 SLC16A1 SERPINE2 CPE
CDCA7 KCND2 SIMC1 DZIP1 BNC1 RHOBTB1 PSMG1 COL4A6 POPDC3 ZNF763 FMOD FUT8 PDGFC CMSS1 MYBL1 MGC2889 IGDCC4 NUF2 ZNF813 HLA-DPB2 COTL1 PIN1 WDHD1 CHST3 ADGRA3
IFI44L CDC7 SLC16A9 EMBP1 HAUS1 CMTR2 H3C7 CTHRC1 LIN28B CABLES1 DLGAP5 MRPL1 ANXA3 TET1 KNTC1 LINC01106 CCNB1 KIT SLC35F1 LOC102606465 DPP10 FOXD1 RBM20 SCG5 COL3A1

Down-regulated or lower (275):
ADGRF1, ADGRG2, ADIRF, ADORA2B, ALDH3B2, ALS2CL, AMT, AMY1A, ANXA8, AQP3, ATG4A, B3GNT3, BDKRB2, BGN, BHLHE41, BIN1, BLCAP, BLNK, BMP4, BMP7, BSND, C10orf55, C1orf116, CACNG4, CALHM1,
CALHM3, CAMK2N1, CAPN1, CASP7, CCDC184, CCDC81, CCNA1, CD24, CFLAR, CPA4, CSPG4, CSTA, CTIF, CTSV, CTTNBP2, CTXND1, CXCL1, CYP21A2, CYP4F3, DAPL1, DCXR, DDC, DDIT4L, DEFB1, DEFB124,
DGKA, DHCR24, DHRS1, DHRS2, DNM1P35, DSC1, ECRG4, EFEMP1, EHF, EID2B, EMP1, EPHB6, ESAM, ESR1, EVA1C, EVPL, FAH, FAM107A, FAM169A, FAM43A, FCRLB, FGFR3, FOXO6, FOXQ1, FXYD3,
FYN, GCNT3, GCNT4, GDPD5, GGT6, GLCE, GLDC, GPR15LG, GPR160, GPRC5C, GRAMD2A, GSTT2, H2BC21, HAUS7, HBE1, HCG22, HKDC1, HLA-DRB3, HLA-DRB5, HTRA1, IKZF2, INSIG2, ITGB2-AS1, ITGB6, KANSL1-AS1,
KCNJ4, KCNJ5-AS1, KCNRG, KDELR3, KLHL2, KLK10, KLK11, KLK6, KLK7, KLRG2, KRT13, KRT15, KRT4, KRT6A, KRT80, LCN12, LCN2, LEMD1, LOC100130476, LOC100131581, LOC100132167, LOC100289775, LOC100505650, LOC100506125, LOC100507025,
LOC100507391, LOC100510557, LOC283278, LOC346887, LOC348162, LOC441454, LOC646014, LOC727916, LPAR5, LRRC36, LY6D, LY6G6C, LY6S-AS1, LYPD3, MACC1, MAFB, MAL, MALL, MAMDC2-AS1, MAMLD1, MB, MIR22HG, MMP7, MTX1, MUC16,
MYH14, MYL11, MYOM1, NAA80, NPY4R, NTN4, OLFML2A, OPRPN, OSBPL11, PALM3, PAX8-AS1, PCP4, PGAP3, PHLDA2, PIK3C2B, PIPOX, PLA2G7, PLEKHA7, PLEKHF2, PLEKHS1, PLP2, PLPP3, PLXNA4, PP14571, PPL,
PPP1R14C, PPP1R3C, PRKXP1, PROM2, PRR5-ARHGAP8, PRRT3, PRSS33, PRSS8, PSCA, PYGM, RAP1GAP2, RAPGEF3, RBKS, RBP4, RHBDL2, RHEX, RHOU, ROPN1, ROPN1B, RP1, S100A6, SACK1A, SAMD12, SASH1, SCAMP1-AS1,
SCARA3, SCEL, SCGB1D1, SCGB2A1, SDC1, SERPINB6, SFTA1P, SGK3, SH3PXD2A-AS1, SH3TC1, SHFL, SHISAL1, SLC12A1, SLC16A5, SLC25A20, SLC25A29, SLC28A3, SLC2A1, SLC2A9, SLC34A2, SLC35B3, SLC39A2, SLC44A4, SLC48A1, SLC4A11,
SLC6A12, SLPI, SMIM5, SNPH, SORL1, SPATA2L, SPHK1, SPINK2, SPRR3, SPRYD4, SRCIN1, SSX2B, ST3GAL5, ST6GALNAC2, ST6GALNAC5, SYN3, SYTL2, TBC1D2, TESK1, TGM2, THEMIS2, THSD1P1, TMEM100, TMEM132E, TMEM169,
TMEM61, TMEM79, TMPRSS11B, TMPRSS11E, TMPRSS4, TNFAIP2, TNNI2, TP53INP2, TP53TG3B, TP63, TRIM16, TRIM29, TSPAN1, TTC9, UCA1, UCP2, WFDC11, WFDC12, XDH, YPEL3, ZHX2, ZNF185, ZNF204P, ZNF404, ZNF704

Study: GDS4066
